Gene set: MMP10
Species: Homo sapiens
Database: Harmonizome dataset LINCS L1000 CMAP CRISPR Knockout Consensus Signatures
Description: matrix metallopeptidase 10. Proteins of the matrix metalloproteinase (MMP) family are involved in the breakdown of extracellular matrix in normal physiological processes, such as embryonic development, reproduction, and tissue remodeling, as well as in disease processes, such as arthritis and metastasis. Most MMP's are secreted as inactive proproteins which are activated when cleaved by extracellular proteinases. The enzyme encoded by this gene degrades proteoglycans and fibronectin. The gene is part of a cluster of MMP genes which localize to chromosome 11q22.3. [provided by RefSeq, Jul 2008] (NCBI Entrez Gene Database, 4319)
Link: https://ncbi.nlm.nih.gov/gene/4319
Set type: gene perturbation
Association: gene-gene associations by differential expression of gene A following perturbation of gene B
Measurement: gene expression by L1000 assay

Increased expression (250):
ADI1, THBS1, RARRES1, DLK1, MDK, SLC5A6, RB1, GREB1, PSD3, PEG3, BPHL, PDGFRA, DPYD, MGP, FBP1, RBM3, STEAP1, C7, IGFBP2, DCXR, RAMP1, CLEC11A, TMC5, DHRS2, NPTX2,
PENK, DEGS1, BLTP2, SKIC8, MAL, FAR2, ALDH1A3, ICAM2, RLIG1, RCBTB2, NR2F1, DHCR24, CDCA4, SPC25, PPP1CB, LEFTY1, YEATS4, GRAMD1C, AOC1, HMGB3, MOXD1, NLGN4X, SELENOW, TFPI2, ESR1,
SDHAF3, APLP2, ELF3, EPCAM, CEP15, GUCY2C, DIRAS3, TMEM14B, LGALS1, WASHC4, FRMD4B, SVIL, MLF1, BIRC5, CD9, PCTP, SMC1A, COLEC11, ACAT2, CCP110, ACP3, SFRP1, STK10, DMBT1, LPAR6,
EMP3, MARCO, ENC1, COLEC12, INSIG1, CETN2, CASP10, ASRGL1, FLOT2, ANPEP, F2R, SETMAR, OAT, TEX30, BMP6, PIMREG, ABCG2, OLFM4, OAZ1, SPA17, ADH5, ACTA2, TMEM168, ADRA2A, IL10RB,
SPINT2, ZFX, SPATA7, ACTL6A, GPX1, TMSB15A, NFIB, CDKN2C, SDHD, NUDT11, SERPINA5, MTERF3, PBK, NDP, POLE3, PRKCA, PLN, CCNA2, TAF9B, LACTB2, FBXO5, HLA-DQA1, COQ2, TOR1A, NEK2,
DMAC2L, SPARC, PALMD, METRN, CTNNB1, NVL, SNRPG, GNG4, HSD11B1, MANSC1, TXNIP, NR1D2, SIVA1, GUCY1B1, XPO7, SERPINB6, ALDH1A2, HMGB2, TMEM100, VDAC3, F2RL1, GINS1, NUTF2, MUC16, CTNNAL1,
GLO1, TCF21, SLC39A8, ABHD10, MAD2L1, EMP2, LARS1, PRKACB, TSPAN12, LGR5, DLGAP5, AHCY, NUDT21, FGFR3, ATP5MC2, PEX11A, PBX3, CRYM, CCNE2, PAMR1, PITPNC1, SELENOF, BATF3, AOX1, CRIP2,
GAP43, HOXC6, ACAT1, PAPSS2, GTPBP8, CYP51A1, LPCAT1, CNOT9, TYROBP, NKX2-1, DZIP1, CD52, ZW10, IMPACT, HAT1, CLDND1, ARHGAP29, DKK3, CLN5, LGALS13, PRKD1, TCIM, EPAS1, IFT52, HADHA,
ERG, UNG, SERPINF1, NAE1, B4GALT6, BRINP3, GALNT11, ITGAE, ENDOD1, TCEAL2, KIF15, TMEM38B, SLC47A1, CLDN3, ASNSD1, ATRAID, MAGT1, PLLP, NAAA, PUDP, HS2ST1, ARL3, RELN, ATG7, ARHGAP6,
TFPI, HMGB1, PKIA, NUBPL, IL1R1, ZNF329, RPS6KA2, GPX4, ANGEL2, CYBA, ZNF226, MYO5C, ADORA2B, SIRT5, ACOX2, ARL2BP, PDCL, SLC34A2, CLDN8, BZW1, NIP7, ODAM, RPS5, POLR2C, DIXDC1

Decreased expression (249):
HSPA1A DNAJA3 NFKBIE ADM STC2 CDKN1A ABHD4 CA2 SERPINB5 AKR1B10 SLC2A1 SLC7A5 TGFBI MAP7 CHAC1 CXCL10 AKR1C2 CFB INHBB EGR1 GRIA2 BTG1 GBP1 G0S2 CXCL13
TLCD3A SLC38A1 CA12 SIK1 GADD45A KANK1 AKR1C1 TCN1 KRT16 TUBA4A GPX3 FABP4 AIM2 KRT17 PPP1R15A TRIM22 IDO1 PFKP ASNS AGT CXCL14 DIPK1A SULT1C2 AKR1C3 PCDH17
MAN2A1 SOX9 VEGFA KLF4 PHACTR2 HSPB8 TENT5A BTG3 BRD4 IL32 MYC DUSP2 SLC3A2 CXCL9 H2BC12 NUPR1 GAB2 TAP1 P4HA2 MAPK6 MET TPP1 LOX ZNF395 COL11A1
IER5 TNC S100A12 MTCL1 IL6 KRT23 SLC7A11 OLFML2A CLTB PFKFB3 CLC IGF1R CXCL11 RHOBTB3 ZBTB35 STAM TRIB3 RBM34 LGALS3BP FNDC3B ZC3H12A RND3 ARHGEF2 VGLL4 HMOX1
PIEZO2 FOSB EIF5B C1S FGA MLLT11 BMP2 RASGRP3 MAP4K4 SERPINB2 PLVAP CTSH SOCS1 PTGS2 RRAGC PMAIP1 HK2 INHBE MGRN1 BASP1 OSBPL10 HCP5 MRPS30 BHMT2 KRT6B
RGS13 DAAM2 PXDC1 TPSAB1 WARS1 PDGFD KIF5B CEBPB TRIP6 KRT14 HECA KRT81 IL15RA KDM3A CD74 MIR22HG APOL1 FKBP4 H2BC5 IFIT3 PFN2 THBD ATF3 HLA-B PMP22
TIPARP DDIT4 MVP SPRR1B PLXNC1 DYNLL1 ATP6V1C1 MCM2 BST2 TAOK3 IRF1 TNFAIP6 ACKR3 LY96 CXCL2 CPA3 TARS1 CD36 USP47 ZMAT3 ARAP2 POU2AF1 GREM1 DEFB4A IGF2R
TUFT1 SLCO4A1 C21orf91 H2AC6 DSG3 NAB1 RIT1 LRP4 IFI44L PLOD2 HEY1 LAMB3 AP3D1 DDIT3 POSTN SPRR2B CST7 JUP SPRR1A PLXND1 VAMP1 CD55 CLEC2B TNIP1 ACTC1
CRYAB LEPROT GJA1 SLC18A1 SLC7A1 CXCL8 ACTN4 MID1IP1 EXOC7 SLC2A10 JUNB ZFP36 MAFG CTSG ASPN RUNX3 ABLIM1 DNAJA1 GPX2 COL4A1 SLC39A14 PXDN NEO1 ZMYND8 DNAJB2
FGB INPP4B PBXIP1 TCF4 GPNMB IL1RN SELENOP TASOR2 MLLT3 GTPBP2 MSRB2 RBCK1 GSN MPO UBE2L6 NOTCH3 ADIPOR2 STAT1 CDA PAX5 RTP4 CD40 HSPA2 SERPINH1
